# GSE126463 1 V 3 POMALIDOMIDE HUMAN

Organism: Homo sapiens
Source: Enrichr library RummaGEO DrugPerturbations 2025
Set type: genes differentially expressed after treatment with a drug or compound
Resource: https://rummageo.com/

Up-regulated or higher (960):
ABHD10 ABHD15 ABHD2 ABHD6 ABLIM1 ACAA2 ACBD5 ACBD6 ACD ACOXL ACSS1 ACTG1 ADAM10 ADAM23 ADAM9 ADAMTS7 ADD2 ADIPOR1 ADRB2 AEN AGO4 AGPAT3 AIM2 AKTIP ALDH5A1
AMIGO2 AMMECR1 AMPH AMZ2 ANAPC13 ANKEF1 ANKRD13B ANKRD46 ANLN APIP APLP2 APOBEC3B APOL1 APPL2 ARHGAP11A ARHGAP15 ARHGAP19 ARHGAP22 ARHGAP32 ARHGDIB ARL4C ARL6IP1 ARRB2 ASAH1 ASAP2
ASF1B ASPM ASTN1 ATAD2 ATAD5 ATP5F1A ATP5PO ATP6V1B2 ATRNL1 AURKA AURKB AVL9 B4GALNT1 B4GALT5 BAIAP2L1 BCAR1 BCL2L1 BHLHE40 BIRC5 BLM BMAL2 BMP6 BMPR1A BNC2 BOD1
BPNT1 BRCA1 BRD8 BRI3BP BRINP2 BRIP1 BRSK1 BTBD3 BTG2 BUB1 BUB1B C12orf75 C21orf58 C3AR1 C3orf52 CADM1 CALM2 CAMK2G CAPRIN2 CARD16 CASP10 CASP6 CASTOR2 CBFB CBLN2
CCDC150 CCDC34 CCDC50 CCDC6 CCDC74B CCL3 CCL3L1 CCNA2 CCNB1 CCNB2 CCNB3 CCNF CCR5 CCSAP CD200R1 CD48 CD70 CDC14A CDC20 CDC23 CDC25A CDC25C CDC42SE1 CDC45 CDC6
CDCA2 CDCA3 CDCA5 CDCA7L CDCA8 CDIN1 CDK1 CDKN3 CDT1 CDV3 CEACAM1 CECR2 CELSR1 CENPA CENPE CENPF CENPH CENPI CENPK CENPL CENPN CENPO CENPU CENPW CEP128
CEP152 CEP55 CEP70 CEP78 CERS2 CERS6 CHAC2 CHAF1A CHAF1B CHCHD4 CHD7 CHEK1 CHEK2 CHI3L2 CHMP7 CHPT1 CIP2A CISD1 CKAP2 CKAP2L CKAP5 CKLF CKS1B CKS2 CLCN6
CLDN18 CLSPN CLTA CLU CMC2 CNIH1 CNIH4 CNKSR3 CNTRL CNTROB COBLL1 COL24A1 COLGALT1 COMMD8 COQ2 COX7B COX7C CR2 CREG1 CRISP3 CSE1L CSGALNACT1 CSTB CTNNAL1 CTSL
CXCR4 CYB5R5 CYP51A1 CYRIB CYTIP DAPK1 DAPP1 DBF4B DDAH1 DDB2 DDHD2 DDIAS DDX11 DENND11 DENND1C DENND2B DEPDC1 DEPDC1B DHCR24 DHDDS DHFR DHRS7 DIAPH2 DIAPH3 DIP2A
DLGAP5 DNA2 DNAI3 DNAJC5G DNASE2 DNMT1 DOCK10 DOCK3 DONSON DPAGT1 DSCC1 DTL DTNA DTX3 DTX4 DTYMK DUSP2 DUSP7 DUT DVL2 DYRK2 E2F1 E2F2 E2F5 E2F8
ECE1 ECHDC2 ECT2 EDEM1 EEF1A1 EEF1AKMT2 EEF1B2 EEF1G EEIG1 EI24 EIF3E EIF3H EIF3L EIF4B EML6 ENDOD1 ENO2 ENPP5 ENTREP1 EPDR1 ERCC6L ERFE ERGIC1 ERLIN1 ERO1A
ESCO2 ESPL1 ETS1 ETV6 EXO1 EXOSC8 EZH2 F11R FAM111A FAM111B FAM167A FAM169A FAM222B FAM43A FAM78A FAM81A FANCA FANCD2 FANCG FANCI FARP1 FASN FBXO10 FBXO33 FBXO5
FCHSD1 FCMR FDFT1 FDPS FEM1C FEN1 FGD4 FGFR2 FIRRM FKBP5 FLCN FN3KRP FNDC3B FNIP2 FOXJ2 FOXM1 FOXP2 FRMD3 FRRS1 FUCA2 FUT9 FYCO1 GADD45A GALNT6 GARIN2
GAS2L3 GCNT2 GEMIN8 GEN1 GET1 GGCT GGH GINS2 GINS4 GJD3 GLIPR1 GLMP GLO1 GLOD4 GLUL GMNN GNPTAB GNS GOLGA8A GOLM1 GPR137C GPR37 GPRIN1 GPSM2 GRAMD2B
GREB1 GSAP GTSE1 GZMH H2AZ1 H2AZ2 HACD3 HADHB HASPIN HAT1 HAUS8 HAVCR2 HCN3 HDGF HECA HELLS HEXB HGSNAT HINT1 HJURP HLTF HMGA1 HMGB2 HMGB3 HMGCS1
HMGN1 HMGN2 HMMR HNRNPA1 HNRNPA2B1 HOMER1 HOMER2 HP1BP3 HPCAL4 HRK HSD17B11 HSDL2 HSPA4L HTATIP2 ICAM1 IER5 IFI16 IFIH1 IFIT3 IGF1 IGF2BP2 IKBIP IKBKB IL6R ILDR2
INAVA INCENP INKA2 INSIG1 IPMK IPO11 IQGAP3 ITGA6 ITGA8 ITGAL ITGB3BP ITM2A ITPKB ITPRIP JAKMIP2 JARID2 KANK2 KCMF1 KCTD1 KCTD3 KIAA0319L KIAA1217 KIAA1549 KIF11 KIF14
KIF15 KIF18A KIF18B KIF20A KIF20B KIF22 KIF23 KIF24 KIF2C KIF3C KIF4A KIF6 KIFC1 KLF6 KLHL29 KLHL4 KLHL5 KLRC1 KMT5A KNL1 KNSTRN KNTC1 KPNA2 KRT15 LACTB2
LAMC1 LARGE2 LARS1 LAX1 LBR LDHB LDLR LEF1 LILRA2 LIN54 LMBR1 LMBR1L LMNB1 LMO7 LOC102724023 LONP1 LONRF1 LPGAT1 LRFN3 LRIG1 LRP12 LRR1 LRRC38 LRRC51 LRRN1
LSM11 LTAP1 LY96 M6PR MACC1 MACROH2A1 MAD2L1 MAN1A1 MAN1C1 MAP3K21 MAPK13 MAPK6 MAPT MARCKS MASTL MCF2L2 MCM10 MCM3 MCM4 MCM5 MCM6 MCM7 MCM8 MCOLN3 MDC1
MDH1 MELK MERTK METTL4 METTL9 MFHAS1 MGAT4A MICAL2 MICU1 MIS18A MKI67 MLLT10 MPC2 MPDU1 MPG MPP2 MPZL3 MREG MRPL1 MRPL52 MRPS5 MSANTD3 MSH2 MSH6 MSMO1
MSR1 MTBP MTCL1 MTF2 MTHFD1L MTSS1 MTUS1 MUSK MYBL1 MYBL2 MYH15 MYLIP MYO1D MYO7A N4BP2L1 NAE1 NASP NAV1 NAV2 NBPF14 NBPF15 NCAPD2 NCAPD3 NCAPG NCAPG2
NCAPH NDC1 NDC80 NDST1 NDUFS4 NEK2 NEMP1 NFATC4 NFE2L3 NGB NHSL3 NIPA1 NLRP1 NLRP5 NMT2 NONO NPC1 NPC2 NPPC NPTN NRAS NREP NRN1 NSD2 NSMAF
NT5DC2 NTAN1 NUDT1 NUF2 NUP155 NUP188 NUP42 NUP93 NUSAP1 NUTF2 OAF OAS2 OAT ODF2 OIP5 ORC6 OSBPL3 P2RX5 PABPC1 PABPC1L PARD3B PARM1 PARPBP PATL1 PBK
PBX2 PCDH9 PCDHA4 PCED1B PCLAF PCNA PCNT PCOLCE2 PCP4 PDCD1 PDCD4 PDE6D PDHX PDIK1L PDXDC1 PER2 PEX2 PEX5 PFKM PGAP2 PGM1 PHGDH PHLDA3 PHYH PIF1
PIGU PIK3AP1 PIK3IP1 PIMREG PIP4P2 PKMYT1 PLAC8 PLBD2 PLEKHG2 PLK1 PLK4 PM20D1 PNKD POC1A PODXL POGLUT2 POLA1 POLA2 POLD3 POLE POLE3 POLH POLK POLR1A PON1
POTEF PPIA PPM1D PPP1R16B PPP2R3C PPT1 PRC1 PRDX4 PRG2 PRIM1 PRKACB PRKAR2B PRNP PRPSAP1 PRR11 PRRG2 PRSS12 PRXL2A PSMB5 PSRC1 PTDSS1 PTPRD PTPRF PTPRM PTTG1
PTTG1IP PUDP PVR PXDN RAB10 RAB12 RAB29 RAB33B RAB3IL1 RAB4A RABGAP1L RACGAP1 RAD18 RAD51 RAD51AP1 RASGEF1B RASSF2 RASSF8 RBBP8 RBL1 RCAN2 RCCD1 RCN1 RECQL4 REEP4
REPS1 RFC4 RFC5 RFX5 RGCC RGS1 RHNO1 RHOBTB3 RINL RMI1 RMI2 RND3 RNF103-CHMP3 RNF19A RNFT1 RPA3 RPL10A RPL11 RPL12 RPL14 RPL15 RPL17-C18orf32 RPL19 RPL21 RPL22
RPL23 RPL23A RPL26 RPL27 RPL27A RPL29 RPL30 RPL32 RPL34 RPL35 RPL35A RPL36A RPL37 RPL39 RPL39L RPL4 RPL41 RPL5 RPL6 RPL7 RPLP0 RPS12 RPS13 RPS15A RPS17
RPS18 RPS20 RPS23 RPS24 RPS25 RPS27 RPS27A RPS27L RPS3A RPS4X RPS6 RPS7 RPS8 RPSA RRAGD RRM1 RRM2 RTKN2 RTN4 S100A11 SACK1D SAMM50 SAPCD2 SCD SCG5
SCNN1G SEC11A SEL1L3 SELENON SEMA4D SEMA6D SEPTIN6 SERPINB6 SERTAD2 SESN1 SESN3 SGK1 SGO1 SH3D19 SH3RF3 SHCBP1 SHMT1 SHMT2 SIDT2 SIRPA SKA1 SKA2 SKA3 SKAP1 SKI
SLAMF7 SLC19A2 SLC20A1 SLC25A15 SLC25A5 SLC27A2 SLC2A13 SLC2A3 SLC37A1 SLC37A3 SLC38A7 SLC47A1 SLC49A4 SLC66A3 SLC7A7 SLC7A8 SLC9D1 SLCO4A1 SMAD3 SMARCC1 SNN SNX12 SNX18 SOAT1 SOAT2
SPAG1 SPAG5 SPARC SPC24 SPC25 SPRING1 SQLE SRBD1 SREBF1 SREBF2 ST13 ST3GAL5 STIL STMN1 STMP1 STOX1 STRADB STS STX6 SULF1 SUN1 SUV39H1 SYCP3 SYNE1 SYNM
SYPL1 TAB2 TACC3 TAF15 TAF9 TANC2 TBC1D1 TCF19 TEDC2 TEX261 TFDP1 TFDP2 TFRC TGFBR1 TGIF2 TGM5 THSD7B TIAM1 TICRR TIMCC TIMELESS TIMP2 TIPIN TK1 TK2
TLR6 TM7SF3 TMA7 TMBIM1 TMBIM6 TMED4 TMEM106C TMEM43 TMEM63B TMEM64 TMEM97 TMPO TNFRSF10A TNFRSF10B TNFRSF10D TNFRSF21 TNFSF10 TNRC6A TOMM7 TONSL TOP2A TOPBP1 TP53I13 TPM4 TPX2
TRAF5 TRAM2 TRIM24 TRIM37 TRIM5 TRIO TRIP13 TROAP TRPM8 TRPV3 TSHZ1 TTC13 TTF2 TTK TUBA1A TUBA1B TUBA1C TUBB TWSG1 TXLNB TYMS UAP1L1 UBE2C UBE2T UBE3C
UBE4B UBP1 UBXN8 UCP2 UHRF1 UTS2R VDAC1 VPS8 VRK1 WASHC2A WDR62 WDR76 WEE1 WNK2 WSB2 XRCC2 YBEY YBX1 YBX3 ZBTB8A ZCCHC3 ZFP36L1 ZFTA ZGRF1 ZHX2
ZMYM1 ZNF362 ZNF367 ZNF548 ZNF821 ZNF93 ZNG1B ZWILCH ZWINT ZYG11A

Down-regulated or lower (678):
RDH14, PLEKHH3, RNF207, STARD8, C1RL, TMEM269, FAN1, SMOC1, POM121, FICD, CTSO, ADAM8, GBP6, TMEM63C, FBXO9, DENND3, ARHGEF9, PUS7, EDA, FAHD2A, CALHM5, DNAH11, SPCS1, CLTCL1, GAS6,
AMPD3, BMPR2, GMNN, RNF168, TRAK1, ATG13, MPRIP, VAMP2, VPS37A, WWC2, CD59, KIAA1671, CYFIP1, TAX1BP3, SPATS2, PPP1R18, GORASP1, MYOM2, RUVBL1, DYNLL2, ARHGEF40, TOM1, C2CD4D, ZMAT2, CLN5,
SEC24D, CLHC1, NTRK3, MTMR4, DDX17, SEC61B, H2AC6, NOP9, BTC, HLA-DRA, CKMT1A, MICAL1, CX3CR1, OGT, CRELD2, LHFPL2, TSPAN33, PARVG, SCN5A, PABIR1, SULT1C4, RWDD2A, MYH7B, SLC44A1, SLC25A44,
TEP1, TACR1, WDFY3, PLA2G4C, MAML3, TBX15, TFAP2C, PPIC, SLC33A1, GALNT15, PPIB, RUNX2, ZNF526, LAIR1, IL4I1, KIAA0040, HLA-DMB, UBE2QL1, VAPA, TPD52L2, CTDSP2, EMP1, MGST3, LUC7L, TGFBR3,
CCND3, FHOD1, ADGRG5, STYXL2, HBD, PCBP2, ADGRE5, FRAS1, TEX2, TRIM52, CAV2, FMNL3, SLC43A2, TMED10, PROB1, SAMHD1, MYO5B, FGD6, HDAC9, BIN1, SLC10A6, LANCL2, RHBDD1, MON1B, FBXL7,
GPC4, PITPNA, IRF1, NUS1, ADGRE1, LEFTY2, XPO7, GGA2, TLN2, KLF13, SHTN1, MYO5C, IL18R1, RBM23, SH2B2, LGMN, HERPUD1, PARVB, GFOD1, LAMTOR1, NFIL3, RBM8A, TNFSF13, SGPL1, RUBCN,
CDK14, ARHGAP18, CREB3L2, PDE4DIP, INPP5K, FAM32A, HOOK2, DAB2, STAP2, UBE2E2, DDB1, FLNA, STARD5, PIGM, GORASP2, TRMT5, SH3BGRL2, TREML2, CIITA, TBC1D26, HIP1, TCAF2, MLLT6, DNAJC5, COPG1,
SPTSSA, MEX3B, CTNS, RBFOX1, FBXO32, SLC1A4, ZNF692, TXNDC5, ZDHHC5, NUDCD3, MMP12, GPR55, DSE, ATG4C, GNPDA1, KCNMB4, SLFN5, LGALS3BP, OSBP, PTMS, WASF1, TARS3, RAB2B, SETD6, DGKD,
DNAJC3, TENT5C, PRR5L, ST3GAL6, FUCA1, LAP3, TMEM14C, MYOZ1, TAF7, ANO4, C1R, P2RX1, UBA5, ACTR1A, TMCC3, PROC, ANKRD13A, COL27A1, MAGED1, STRIP2, ZC3H12B, HMGN4, SLC5A1, LMO4, ASAH2B,
MAP2K1, CYSLTR1, MAVS, CLSTN2, TMEM39A, ACOX1, STX5, TMCC1, MGLL, ANKRD10, SLC15A4, ERN1, F2RL3, F13A1, ATP2B4, SSR1, ZDHHC23, SOS1, SF3B2, GPR132, SH2D2A, PNRC1, MMP9, EPHA4, UNC13B,
TMPRSS4, C1orf198, GTPBP1, DDX42, TMEM214, NEO1, SLC7A8, TPBG, LPCAT4, IGSF11, SLC16A2, C6orf89, ERCC6L2, HBEGF, PDIA4, RIOX2, IRF4, ORMDL3, PIP4K2B, AACS, ARID3B, MIA3, SAV1, SRP14, NAT10,
SEPTIN11, SOCS2, NFKB1, CYP2U1, PPP1R10, FAM120C, EBNA1BP2, EIF4H, CEMIP2, VOPP1, CNTNAP1, IER2, BTN1A1, OAS3, KCNA1, LY9, CCR3, MAPKAPK2, PPP1R9A, LRRC8C, TLDC2, DLL4, RALB, IFNGR1, ATP8A1,
PHC2, ALG2, SLIT2, CYTH4, HLA-DRB3, RRAS, WARS1, PLK2, CNTNAP2, STAT3, TBC1D13, ARF3, TGFBRAP1, TGFA, SCARF1, GIPC1, KCNQ3, EPHB1, SCN3A, DNAJB9, RSRP1, IGFBPL1, WWOX, CTDSPL, ARFGEF3,
GALM, ATP1A4, CHRM3, ZFYVE28, NANS, JAG1, FRMD6, CHRNE, CXCL10, ARHGAP10, NIPAL3, NIP7, PKP2, PRRC1, PTPRA, RTF1, ZDHHC3, ATG16L2, CDH17, MB, SLPI, MPZL1, VPS26C, LAMP5, TP53RK,
PLS3, SRGAP2, TINF2, NT5E, ERBB3, CTHRC1, PHAX, ARSI, TDRKH, SARAF, COPA, GSTM4, MEF2C, CES2, CDK18, IL17RE, CSAD, GLT8D1, NBEA, KLHL3, SSR3, AP3S2, ARHGEF3, AQP3, EPHX1,
RIPK1, CRTAP, TTC39C, DAGLB, CLDN10, LRRC59, LRIG3, EIF2AK4, SSBP2, CRYBA2, TNIK, DOK4, HRH2, CDKN1B, KANSL3, HERC6, IKZF1, CMBL, DNAAF11, TUBG2, IL21R, STING1, ASB2, GPRC5D, CGN,
IVD, MYO18A, TBC1D4, TRIM8, ZNF225, KLHDC10, PEA15, MAP4, HECW1, DENND4A, MAF, CD300A, KCNA5, NCAM1, DPH7, TDO2, ADAMTS3, SNX33, PRXL2B, TBC1D9, ST8SIA2, EPHX2, AFAP1L2, KALRN, CEACAM21,
NRCAM, SH3BP5, RIOK3, YIPF1, CDYL, IDS, ADGRL2, FERMT1, MZB1, VANGL1, NIPAL1, ZNF616, ANXA4, MAL2, DCHS1, ITM2C, EHBP1L1, PCDHGC3, MKRN1, KIFC3, ASIC5, HSPB1, TACC2, AP2M1, KYAT1,
SLC25A25, IL17RC, TMEM178B, RASA3, PDGFD, CAPN2, TNS3, RAI14, NDUFS2, XBP1, SPAG7, INAFM2, CLDN7, CYB5D2, DCC, CFH, CCNDBP1, C2CD2L, ARFGAP3, RNF103, GOSR2, MARCHF5, TSC22D3, RXRA, ARL15,
NOL4L, TFEC, ZNF2, PEF1, ACKR4, RETREG3, TMT1A, MYLK, SLCO5A1, TXNDC11, EPB41L1, SELENOP, CSRNP1, FCGR2B, CCDC69, TRAF6, CCDC149, MTMR1, TSPAN31, TMEM132E, CACNB3, POLR2M, BMF, PRKCA, UBE2G1,
HSD11B1, ALG11, ARHGEF2, HIPK2, DERL2, SPTB, SAMD12, CCDC102A, PARP4, MACF1, COG3, SERPINH1, PERP, ZNF629, LURAP1L, HLA-F, TRAF3IP3, ZNF75D, BLNK, SPINK2, ATP8B2, LGI2, TTLL7, ATXN7L1, ARHGAP42,
TMEM140, CDK9, TACC1, H2BC21, BBS1, CELF2, MYO1B, DAZAP2, SND1, SLC25A20, FAM90A24, PLXNB1, LOC102724428, CITED2, APOBEC3G, CALCRL, WDFY2, CD109, ELF4, UBE2H, FBXO41, DUSP4, GRB10, KCNS3, LRP8,
ARHGAP31, AMY2B, SLC9A3, TRIM3, GANC, DEPTOR, PSD3, SLC35B4, HLA-DRB1, SERP1, UBA7, LRFN4, VPS39, PAGR1, OSBPL10, SFMBT2, PPP1R9B, PCGF2, INKA1, LAG3, GABBR1, CCN2, ARL6IP5, SNAP29, EAF1,
FNBP1, SRP68, MOXD1, HLA-DMA, NR1D2, VDR, ITGB5, SVIL, BTG1, TRIM56, PAPSS1, BIN2, BMP2, CYTH3, DUSP22, ANTXR1, FRMD4B, TASP1, DISC1, PDIA3, DIRAS2, PTGR2, BHLHA15, NHEJ1, NIPSNAP3B,
GOLGA8S, ARHGAP6, WDR3, MCM9, HSPA5, P2RY6, SH3RF1, ABTB2, EPAS1, DCAF12, ARID1A, TSC22D1, SNTB1, TSPEAR, RASGRP3, DSEL, TKTL1, SLCO3A1, TBC1D25, CHD4, TM9SF3, AGBL3, GNB4, SLC46A3, LUC7L2,
ZNF467, CLK4, INPP4A, HPS3, HEXIM1, TOX, APOBEC3F, THTPA, PIM2, UBE2E3, PACS1, JRK, NFKBIZ, TBC1D8, CRYBG3, FEZ2, MANF, QPCT, ERP29, ATXN7L3B, CD74, TMEM255B, MEF2D, CRY2, USP53,
MARCHF6, LOXL4, CARD6, DZIP1, ALS2, ARK2C, TXNIP, CORO1B, POLR3K, PAQR8, GRB14, SLFN11, GLTP, HEATR6, SULF2, SYT2, MAN2C1, MTMR10, PCDH12, ANKFY1, PCCB, ALDH9A1, C1orf21, LRRC3B, ACTR8,
SCART1, BLCAP, PHKB

Study: GSE126463
